Gene set: Diabetic Retinopathy C0011884 rat GSE1979 sample 189
Species: Rattus norvegicus
Database: Enrichr library Disease Perturbations from GEO
Study: GSE1979
Set type: genes differentially expressed in disease samples or models against controls
Resource: http://www.ncbi.nlm.nih.gov/geo/

Up-regulated or higher (346):
Marcks, Pdpn, Tmed10, Ldha, Fxyd1, Cnbp, Sparcl1, Cxcl13, Uqcr11, Myl12b, Hgs, Ptp4a1, Reep2, Helz, Mt1a, Rps29, Rpl39, Pcna, Bin1, C1qb, Ifitm3, Fgfr1, Psap, Cxcl14, P4hb,
Ptn, Serping1, Ptprn, Slc6a6, B4galt6, Prnp, Fstl1, Il33, Dcakd, Ppp2r2b, Fth1, Pcbp4, Sag, Chrnb4, Sys1, Papss1, Rps26, Ctsb, Fabp6, Tulp1, Ddah1, Vdr, Ybx3, Csnk2b, Cox8a,
Pfn1, Gstp1, Zfand6, LOC499182, Rcn2, Sgk1, RT1-CE15, Lamp2, Hook1, Ctsc, RT1-CE16, C4b, Ldhb, Cd63, Cds1, Rtn1, Cpe, Gnb2, Scn7a, Sel1l, Ctsd, Tcn2, Golga2, Unc119, Mgst1,
Acadm, Psmb1, Anxa5, Gstm2, Scarb1, Pros1, Lhx2, Rps17, Nktr, Hmgcl, Cd151, Fuca1, Kcnb1, Rpl17, Vim, Mdh1, Vamp2, Pdlim3, Rps23, Cd82, Tma7, Akap12, Grina, Cebpd, Vezf1,
Ctdsp1, Rplp2, Ralgps2, Akap11, Hbb-b1, Paics, C3, Nedd8, Rps27a, Spp1, Snrpb, Cxxc5, Grk1, Hbbl1, Pdia6, Hibadh, B2m, Nfe2l2, Snrnp70, Cox6a1, Madd, Icam1, Rab5b, Sparc, Rpl7a,
Mvp, Ppp2r5a, Rpl19l4, Zfp148, Clu, Rps2, Atp6v0a1, Pkm, Gnb1, Insig1, Synj1, Snn, Hk2, Pdlim4, Bhlhe41, Pcmtd2, Efemp1, C1r, RT1-CE12, Rab10, Hnrnpf, Cngb1, Ppt2, Prph2, Nfkbia,
Atp6ap1, RT1-A2, Ywhae, Bax, Atp1a2, Rbm39, Spint2, Gpx4, Atp1a3, Ucp2, Actb, Rpn2, Tpi1, Tnfrsf1a, Dclk1, OLR1696, Gtf3c1, Gnas, Fnta, Hspb1, Eno2, Clcn3, Litaf, Cnga1, Nme2,
Dad1, Gaa, Psmd2, Hprt1, Atp6v0c, Spock2, RT1-A, LOC501503, Epb41, Atp5pb, Raf1, Kcnj14, Tf, Psme1, Rbbp7, Scn1b, Sdc4, LOC100363434, Cfb, Plekha1, Postn, Opn1sw, Dio1, Plpp2, Pcsk2,
Prdx6, Csrp1, Sart1, Phb2, Neurod1, Crp, Ctss, Gstk1, Stxbp1, Pex14, Cntnap1, Sirpa, Itm2b, Serpina3n, Mycbp2, Slc7a5, Dnpep, Aadat, Fzd1, Rpl22, Iqsec1, Cd81, Slc6a9, Gstm1, Rps25,
Dctn1, Rpl10, RT1-Cl, Pias3, LOC499355, Actg1, Olr1469, Ttc3, Slc1a3, Ppp1r9b, mt-Co2, Cd200, Psma3, Psmb8, Timp2, Atp5mc2, Pdc, Zup1, Npepps, Atp5f1b, Drd4, Becn1, Slc25a17, Tubb2b, Rida,
RT1-T24-4, Tmsb4x, Grn, Odc1, Rplp0, Lgals1, Mt2, Timp1, Tuba1a, Mfge8, Ndufs5, LOC100366233, Ttr, Dynll1, Dnm1, Akr1b1, Il1rl2, Hsd17b4, Srsf11, Cst3, HBA1, Hnrnpk, Tjp1, Canx, Ctbp1,
Zfp106, Crip2, Abhd14b, Klf9, Rho, Coxfa4, C1s, Hsd3b7, A2m, Atp5pf, Rom1, Tnfrsf21, Mdh2, Selenop, Ppia, Hsp90aa1, Rt1-ec2, Mgst3, Hadhb, Mrps6, Cyb5r3, Txnip, Itgb1, Bacc1, Scamp2,
Psmd11, Sv2b, Tom1l2, Ywhag, Ppt1, S100b, Mdfic, Cox7a2, Lgals3bp, Ckmt1, Scg3, Serinc1, Arpc4, Lcn2, Rara, Acsl6, Rbck1, Gfap, Hspa2, Gsta1, Gnai2, Pdyn, Cox7b, Rpl37, Aldh2,
Rpl3, Pax4, Mchr1, Ccnd2, Cp, Lgals3, Fabp5, Map3k1, Ndufb4, Nfkb1, Rab11fip3, Syp, Slc29a1, Dync1h1, Slc25a3, Atn1, Gns, Ppp1cc, Atp1b3, Slc3a2, Pax6

Down-regulated or lower (254):
Abcd3, Acsl3, Adprs, Agt, Ahcy, Akr1a1, Aldoa, Aldoc, Anapc5, Aplp2, Apoc1, Apoe, Aqp4, Arc, Arf1, Arf5, Arl4a, Arl6ip4, Atp1a1, Atp5f1c, Atp5po, Basp1, Bcat1, Bsg, Btg1,
Btg2, Cadps, Calm1, Calm3, Cap1, Capza2, Cav1, Ccng1, Cd9, Celsr2, Cfl1, Coa5, Col2a1, Cox4i2, Cryab, Csnk1d, Csrp2, Dars1, Dbp, Dcaf6, Ddx3x, Dnaja4, Dusp1, Dynlrb1, Edf1,
Eef1g, Eef2, Egr1, Eif4a2, Eif4g2, Elob, Eno1, Ephb1, Epn2, Espn, Exoc6, F3, Fasn, Fbxo2, Fez1, Fgf9, Fgfbp3, Fos, Ftl1, G6pd, Gabrr1, Gamt, Gapdh, Gdi1, Gdi2,
Gipc1, Glul, Gnao1, Gorasp1, Grin2c, H2az1, H3f3b, Hax1, Hes1, Hes5, Higd1a, Hikeshi, Hmgb1-ps33, Hnrnpa3, Hsp90ab1, Hspa1a, Hspa1b, Hspa8, Hspe1, Id1, Id2, Id3, Ino80e, Isl1, Jun,
Junb, Kdr, Klf4, Klhl22, Krt19, LOC100361259, LOC100362049, LOC100362110, LOC100363106, Rps24l7, LOC257642, Micos13, Mydgf, Scd3, LOC687048, Rpl32l3, Rpl23a-ps20, Map1lc3a, Map6, Mapre1, Mapt, Mboat7, Mif, Mpc1, Mrfap1,
mt-Atp6, mt-Co1, mt-Co3, mt-Cytb, mt-Nd2, mt-Nd4, mt-Nd5, Myl6, Myl6b, Naca, Ndrg2, Ndufa8, Ndufc2, Ndufv2, Ngfr, Nme1, Nmu, Npy, Nr1d1, Ca2, Nr4a1, Nrarp, Nrxn3, Nsf, Nudc,
Nudt4, Oaz1, Olfm1, P4ha1, Pabpc4, Papss2, Park7, Pc, Pcp4, Pdap1, Pde1b, Penk, Pfkm, Pgk1, Pip4p1, Pitpna, Ppp1r15a, Ppp2ca, Prdx3, Prkar1a, Psat1, Psmb5, Ptgds, Ptma, Ptov1,
Pttg1ip, Rab11b, Rab7a, Rbp1, Rdh10, Kiaa0930, C9h2orf69, C8h15orf61, Qpct, RGD1562378, RGD1562409, Rhoa, Rhob, Ripor1, Rpl12, Rpl13a, Rpl15, Rpl18, Rpl19, Rpl24, Rpl27a, Rpl30, Rpl31, Rpl5, Rps10,
Rps12, Rps14, Rps15a, Rps16, Rps3, Rps3a, Rps4x, Rps8, Rpsa, Scd, Sdha, Sec62, Serpinh1, Skic2, Slc16a1, Slc25a4, Slc27a1, Slc2a1, Slc3a1, SLCO1A2, Smim12, Snrpel1, Sostdc1, Sox13, Sptlc1,
Ss18, St8sia3, Stmn1, Taf6, Tagln3, Timp3, Tmbim6, Tmem59, Tmem69, Tmt1b, Tns3, Tomm20, Tpt1, Tsc22d1, Tspan3, Tuba1c, Tubb4b, Ubb, Ube2j2, Ubqln1, Ugt1a1, Uqcrc2, Uqcrfs1, Use1, Vdac1,
Vegfa, Ywhab, Zfp36, Zfp36l1
